# azapropazone

Organism: Homo sapiens
Source: DSigDB
Evidence: expression signature from Connectivity Map microarrays

Down in HL60 cells (2):
- IL24 (interleukin 24)
- CYP1B1 (cytochrome P450 family 1 subfamily B member 1)

Down in MCF7 cells (4):
- RFC3 (replication factor C subunit 3)
- CYP1B1 (cytochrome P450 family 1 subfamily B member 1)
- BRIP1 (BRCA1 interacting DNA helicase 1)
- SGPP1 (sphingosine-1-phosphate phosphatase 1)

Down in PC3 cells (1):
CYP1B1
